Gene list: VU-0365121-1
Species: Homo sapiens
Database: Enrichr library LINCS L1000 Chem Pert Consensus Sigs
Set type: genes differentially expressed after treatment with a drug or compound
Resource: https://maayanlab.cloud/sigcom-lincs/#/Download

Up-regulated or higher (247):
ACOT9, ACTN1, AHNAK2, ALCAM, AMMECR1, ANXA1, ANXA3, AOPEP, AQP3, ARG1, ARHGAP29, ARL4A, ARPP19, AURKA, BASP1, BAZ1A, BCHE, BZW1, C1QA, C1QB, CAV1, CAVIN1, CAVIN2, CCL18, CCN1,
CCNA2, CD14, CD9, CDA, CDC42EP3, CDH2, CDKN2C, CEACAM6, CEACAM8, CHIC2, CLGN, CLTB, CLU, CNN3, CNR1, COL4A5, COL4A6, CORO1C, COTL1, CPS1, CRCT1, CRISP3, CST6, CSTA, CTNNAL1,
CTSC, CTSH, CXCL13, CXCL2, CYP2A6, CYP4B1, DACH1, DCBLD2, DIO2, DKK1, DLC1, DNAJA1, DNAJC12, DPYSL2, DSG1, DUSP3, EGR3, ELOC, ELOVL5, ENC1, EPHA2, EPHB2, EPS8L2, EREG, ESR1,
ETF1, ETS1, F3, FCN1, FERMT2, FHL2, FLG, FLNA, FOSL1, FSTL3, GABPB1, GBP1, GFOD1, GLIPR1, GLS2, GNAS, GPM6A, GPRC5A, HAL, HBEGF, HLA-DQB1, HMGB3, HMGCS1, HMOX1, HNRNPH1,
HOPX, HSPA6, HSPA8, HSPB8, HSPD1, HSPE1, HSPH1, IFI27, IFRD1, IGHMBP2, IL11, IL18, INHBB, IRAK1, IRS2, ITGB6, JADE2, JMJD6, JPT1, JUN, KCNN4, KHDRBS3, KIF14, KIF20A, KLF5,
KLF6, KLK5, KLK7, KRT14, KRT15, KRT17, KRT5, KRT6A, KRT6B, KRT81, L1CAM, LAMB3, LAPTM4B, LCN2, LIMCH1, LMO3, LUC7L, MAFG, MALL, MAP7, MAPK6, MARCKS, MATN2, MAX, MBD2,
MCL1, MGLL, MICAL2, MICALL1, MKNK2, MLPH, MOB4, MT1E, MT1G, MT1H, MT1X, MYC, NAV2, NDEL1, NFATC3, NFIB, NKX2-1, NPEPPS, NUP85, OXTR, PARP2, PAWR, PCP4, PDE2A, PEA15,
PFKFB3, PFKP, PGC, PHF10, PIP, PLAUR, PLCB3, PLK1, PLK2, PLXNA1, PMP22, PPL, PPP1R14B, PPP2CB, PPP2R2A, PRG2, PRMT1, PUF60, RAD23B, RELB, RELN, RGCC, RGS13, RIMS3, RIN2,
RNASE1, RNF167, RRS1, RUBCNL, S100A2, S100A9, SAMD4A, SCEL, SCRIB, SERHL2, SERPINB2, SFN, SFPQ, SFTPB, SGK1, SIK1, SLC26A3, SLC39A8, SLCO1B3, SLPI, SOX9, SPRR1B, SPRY2, STX1A, SYBU,
TACSTD2, TAGLN2, TBCB, TCIM, TFPI2, TGFBI, TGFBR2, THBS1, TNFRSF12A, TNNT1, TSC22D1, TUBA1A, TUBA4A, UBE2S, UTP14A, VASP, VCPKMT, ZBED2, ZBTB10, ZFP36L1, ZNF185, ZNF804A

Down-regulated or lower (245):
KCNJ2, NRN1, PRPF4, INA, OPTN, THYN1, PFKL, NGRN, KRT20, MAGEH1, CNOT4, SERPINE2, FRY, SALL1, PCLAF, ITM2A, IKZF1, KRT19, HOXC10, ARCN1, DEPP1, NUSAP1, CDC45, ADM, ASPN,
ZSCAN18, KCNJ15, SLC67A1, IPO13, JAG1, COL11A1, TNFSF4, HDDC2, WDR45, VCAM1, CA2, PLPP1, CFI, SLC22A17, KDM5D, XYLT1, TMEM255A, HILPDA, TFF1, TNFAIP6, HOXB7, CD300A, HLA-DOB, SLC7A8, POSTN,
PLPP3, ANXA4, ISYNA1, ABCG2, CYBA, TMT1A, HSPA13, MME, MGP, DHRS2, PLIN2, TFF3, KLHL9, SFRP4, GTPBP8, TM4SF4, SUSD4, RADX, BEX1, TMEM63A, FBLN1, FEZ1, DTL, RASGRP1, TIMM9,
MCOLN1, HERC5, GGPS1, ENPEP, SLC4A4, COXFA4L2, FLT1, SSBP2, NOTCH3, PHC1, RCAN2, RAB20, PRAME, AKR1B10, THY1, IGFBP5, BCAS1, ADD3, RNF128, SELL, GLRX, CAMK2N1, TOP2A, CHST2, FAAH,
GSPT2, A2M, HEBP2, CA9, BHLHE41, CCL20, RPS4Y1, AUH, ATP5F1D, PTPRG, SULF1, HK2, RNF144A, SLC25A6, SLC2A10, PPARG, TPM2, BBX, CD38, MAGED1, FIS1, UXT, CPE, ATP2A3, YPEL5,
SLC6A8, STEAP1, RAD51AP1, RBM34, HOXC6, CRYBG1, MDK, WDR13, NUDT11, FUCA1, ARMCX1, RRM2, EGFL6, KCNJ16, TM9SF3, GUCY1A1, KCNA5, TRIB2, JAM3, SOCS1, LIMA1, PLAC8, PYCARD, AGA, NOX4,
ATRAID, PSIP1, CYP1B1, VAMP1, GPX2, MN1, DUOX2, TLE5, SEL1L, NTS, CPM, LEF1, GPRASP1, IRF2, ITGA4, ADA2, MDFIC, ENO2, AKR1C3, ALDOC, ICAM2, BLNK, CALB2, OLFM4, CPQ,
ATP6V0E2, COPS7A, BEX4, SERPINA3, ANXA10, UCP2, PRKCSH, HMG20B, ADH5, NPTX2, GYPC, SSPN, ARMCX2, LGALS3BP, LGALS4, DACT1, CTSO, GALNT11, TCN1, CXCL5, UGP2, KAT2B, DNTT, RAB29, TMEM38B,
PLCL2, CASP10, MZB1, FXYD3, NCAPD3, F5, COLEC12, QPCT, MAGEA3, PRRG1, SH3YL1, NID2, PDZD2, THBS2, NID1, CLDN10, SH3BGRL, EIF1AY, PAK1, GYG2, AKAP7, SLC5A6, NQO2, C1QTNF3, DNAJB14,
PDE9A, FGFR3, EEF1A2, GPC3, ITM2C, ANAPC13, UBE2A, PROM1, PCSK1N, INSR, ARG2, NDN, SELENOP, ADCY1, CRABP1, DGLUCY, DAPK1, SLC25A1, VCAN, IGFBP2
